Fluvastatin-5 mg/kg in Corn Oil-Rat-Kidney-3d
Rattus norvegicus, Enrichr library DrugMatrix

Set type: genes differentially expressed in rat or human cells and tissues after a compound
Resource: https://ntp.niehs.nih.gov/drugmatrix/

Up-regulated or higher (246):
Aadat, Abca2, Abcb10, Abhd17c, Abt1, Acss2, Acy1, Adora3, Afg3l2, Agxt2, Akr1a1, Akr7a3, Aldh6a1, Amfr, Anapc5, Ankib1, Ankrd13c, Anpep, Araf, Arl2bp, Arl8b, Atp2b1, Atp5f1a, Atp6ap2, Atp6v0b,
Atp6v1a, Atp6v1f, Atp6v1h, Atrnl1, Banf1, Brox, C1qbp, C1qc, C2cd5, Calb1, Ccn2, Ccni, Ccr5, Cd40, Cdk19, Chmp6, Chpt1, Cisd1, Clta, Cnn3, Cpeb4, Cpq, Cpt1a, Ctsh, Ctsl,
Cux1-ps1, Cyp2e1, Dao, Ddi2, Ddit4l, Ddx54, Depp1, Derl1, Dis3l, Dnajc8, Dpm2, Dpp4, Dpys, Dus1l, Dusp3, Dusp7, Dync1i2, Egln1, Eif3h, Eif4g2, Emc3, Ethe1, Etnk1, Ewsr1, Fam111a,
Fam180a, Fam20c, Fam91a1, Farsb, Fbxo9, Fkbp5, Folr1, Fxyd2, Gabarap, Galnt2, Gclc, Gk, Glb1, Glod5, Glul, Gnb1, Gpc4, Gpm6a, Gpx3, Grhpr, Gucy1b2, Guk1, Hadh, Hdac6, Herpud1,
Hmgb1, Hnrnpk, Hrg, Hrk, Hspa5, Hspa8, Hspbap1, Ibsp, Id2, Ifrd1, Immt, Inhbe, Ip6k1, Ipmk, Irf2bpl, Ivns1abp, Jmjd1c, Kank1, Kdelr1, Kiaa1191, Klf15, Lama1, Lgals8, Lmcd1, LOC103690178,
LOC120101643, LOC685548, LOC690109, Loxl1, Lrp2, Mccc1, Mgat3, Mgat4b, Mgp, Mif, Mmp2, Mrfap1, Mtch2, Mtmr11, Mtss1, Ndel1, Ndufs2, Ndufs6, Ndufs7, Nedd4l, Nherf1, Nlgn2, Nme2, Nnt, Nprl2,
Nptxr, Nr1h4, Osgin1, Pacsin2, Pcca, Pck1, Pdlim4, Pecr, Per1, Pex5, Picalm, Pnrc2, Popdc2, Ppfibp1, Ppp1r1b, Ppp2cb, Ppp3r1, Prr13, Prrt1, Psat1, Ptcd3, Ptges, Ptpa, Ptpn23, Pts,
Pyroxd2, Qki, Rab11fip5, Rab6a, Ren, Rfc1, RGD1565157, Rida, Rin2, Rita1, Rnf19a, Rpl29, Rps20, Rps7-ps20, Rwdd4, Sae1, Sdcbp, Secisbp2l, Slc25a25, Slc25a30, Slc38a3, Slc39a13, Slc45a3, Slc4a4, Snx2,
Snx5, Spcs3, Spp2, Srrm2, Srsf5, Stat3, Stn1, Sts, Stt3b, Sult1c2a, Swi5, Tacr1, Tgoln2, Timm8a1, Tmem167b, Tmem176a, Tmem252, Tmem51, Tmub1, Tnf, Tnfaip1, Tns1, Tomm34, Trak1, Trap1,
Trmt2a, Tsc22d2, Tsc22d3, Tsc22d4, Ube2b, Ugdh, Umod, Uqcrc2, Usp2, Vamp2, Vegfa, Vps51, Wbp2, Wdr13, Wsb2, Xpo1, Ywhah, Zfp354a, Zfp638, Zfp746, Zwint

Down-regulated or lower (354):
Stip1, Sert1, Eif2s1, Pgrmc1, Tpm4, Slc17a5, Ncbp1, Tst, Fn3k, Grpel1, Ccdc47, Kifc1, Dio1, Mrpl15, Tmed7, Fmc1, Rpl32, Calm2, Ak3, Lactb2, Bmp4, Coq7, Sptbn1, Ndufa5, Scoc,
Spp1, Timm23, Atp5po, Slc22a2, Vps29, Usp3, Gsta2, Rab11a, Slc27a2, Gstp1, Selenop, Ppp1ca, Cln6, Prph, Cox5a, Isyna1, Tff3, Nedd4, Zfp36l1, Commd6, Bex3, Pom121, Slc22a12, Tubb4b, Gstt3,
Flna, Me1, Map3k12, Msrb1, Rbbp7, Rpl39, Abhd14b, Rhcg, Pnrc1, Cd74, Fcgrt, Adprs, Tbca, Rab5if, Defb1, Cdc42, Sostdc1, Hsbp1, Xylb, Pgls, Cyb5b, Fbxw5, Snrnp27, Acox1, Rnase4,
Acta2, Sod2, Mrps24, Uap1l1, Anxa1, Cox7b, Naxe, Grn, Nedd8, Id3, Apcs, Dhrs1, Dpp7, Slc31a2, Bri3, Rnf7, Gpx8, Prp2, Txndc15, Ndufa3, Mrpl45, Hspe1, Cstb, Clpx, Ggh,
Arpc1a, Rexo2, Mal2, Prdx2, Tgm2, Dnajc15, Plpp3, Zfp36l2, Slc22a5, Rybp, Tuba1b, Hao2, Acyp1, Hand1, Rarres2, Atp5f1d, Tmed10, Gphra, Igfbp5, Inmt, Dram2, Wfdc2, Psmb10, Pgam1, Rhoc,
Trappc1, Bckdhb, Atp5mc2, Sfr1, Slc16a1, Mpc1, Mrpl18, Itpa, Cxcl12, Cops9, Rbm8a, Kctd6, Sf3b2, Acsm2, Ppa1, Smagp, Fuom, Macroh2a1, LOC100125365, Ankrd10, Mrpl28, Pfdn1, Slc22a18, Mcrip2, Ankmy2,
Ltap1, Tpt1, Calml4, Trim28, Fam98a, Pllp, Lamp2, Marcks, Ccl2, HIST1H4B, S100a16, Zfp469, Slc37a4, Vamp5, Hprt1, Camk2n1, Cisd3, Ldhal1, Rnf10, Agpat1, Ndufb11, Ces1e, Gprc5c, Ipo7, Npm1,
Tmem14c, Sec22b, Sar1b, Slc25a3, Babam2, Psmb3, Tmt1a, Fbxo7, Cycs, Tmem50a, Fmo1, LOC302085, Atp5f1c, Arhgap8, Nr2f2, Mrpl11, Mrpl9, Acaa1b, Slc7a7, Kgd4, Plac8, Fbln5, Comt, Nsa2, Mgst1,
LOC100910973, Pdcd6ip, Tmed2, Rps17, Son, Ldha, Mtx2, Prmt2ip, Atp5mc3, Rpl23, Dmac1, Jun, Ltbp4, Cox17, Casr, Sptlc1, Cyb5a, Maf1, Cox14, Mbd3, Trir, Kmt2b, Khk, Bola3, Tmem256,
Rps11, Atp6v0e2, Calm3, Csad, Ephx2, Rpp14, Fos, Prodh2, Col6a3, Eps8, Dcn, Sumo3, Sdhb, Espn, Lrp1, Atp6v1c1, Lamtor1, Dnpep, S100a1, Slc19a1, Iah1, Tnpo3, Acaa2, Sec11a, Atp5pb,
Cox7a2l, RGD1561181, Eef1e1, Rps10, Psma6, Cd302, Igfbp2, Fam120a, Atp5mc1, Kcna2, Egf, Actl6a, Tmem126a, Dhrs3, Itm2c, Rpl12, Rpl10a, Apoe, Phf21a, Cryz, Cideb, Akr1b1, Tsen15, Eci3, Selenof,
RT1-Da, Bpnt1, Mpp1, Sparc, Manba, Fth1, Rack1, S100a4, Lamp1, G0s2, Nubp1, Tagln, Eef1b2, Acsl1, Acads, Cdc50a, Vdac3, Nrep, Mterf4, Ces1c, Mrpl17, Mrps33, Tmlhe, Psmd4, Cpsf4,
Mrps7, H1f0, Uqcrh, Prpsap2, Uqcc2, Arhgef12, Canx, Cmpk1, Card19, Phb2, Mrps25, Plekhb2, Amacr, Rpsa, Nudt16l1, Lzts2, Rps19, Psmb7, Wdfy1, Smad5, Lsm10, Pttg1ip, Selenow, Gatm, Adamts1,
Tjp1, Csde1, Dgkg, Btf3, Adi1, Cxxc5, Pnp, Pgap6, Mrpl16, Cltrn, Ndufb8, C18h18orf32, Cmbl, Cx3cl1, P4hb, Btg2, Tollip, Bsg, Upb1, Fahd1, Rps15, Igfbp3, Fbp1, Rps6, Ypel3,
Sesn1, Ccdc12, Bloc1s2, Tmem218
